Gene list: CPC006 MCF7 6H-BRD-K64642496-40.0
Species: Homo sapiens
Database: Enrichr library LINCS L1000 Chem Pert
Set type: genes differentially expressed after treatment with a drug or compound
Resource: https://clue.io/

Up-regulated or higher (54):
- CBLL1 (Cbl proto-oncogene like 1)
- CDC20 (cell division cycle 20)
- ARHGAP6 (Rho GTPase activating protein 6)
- MVB12B (multivesicular body subunit 12B)
- PRR16 (proline rich 16)
- COL8A2 (collagen type VIII alpha 2 chain)
- CCNH (cyclin H)
- NBR1 (NBR1 autophagy cargo receptor)
- C2CD5 (C2 calcium dependent domain containing 5)
- ANGPT2 (angiopoietin 2)
- SLC27A3 (solute carrier family 27 member 3)
- ABI2 (abl interactor 2)
- MEIS3P1 (Meis homeobox 3 pseudogene 1)
- ASRGL1 (asparaginase and isoaspartyl peptidase 1)
- ADH5 (alcohol dehydrogenase 5 (class III), chi polypeptide)
- CDH3 (cadherin 3)
- DYNC2LI1 (dynein cytoplasmic 2 light intermediate chain 1)
- CCL25 (C-C motif chemokine ligand 25)
- GAL3ST1 (galactose-3-O-sulfotransferase 1)
- HEMK1 (HemK methyltransferase 1, mitochondrial release factors N(5)-glutamine)
- STX1A (syntaxin 1A)
- MAP2K2 (mitogen-activated protein kinase kinase 2)
- NUDT18 (nudix hydrolase 18)
- JUN (Jun proto-oncogene, AP-1 transcription factor subunit)
- HLF (HLF transcription factor, PAR bZIP family member)
- ADCYAP1 (adenylate cyclase activating polypeptide 1)
- ALG12 (ALG12 alpha-1,6-mannosyltransferase)
- ASMTL (acetylserotonin O-methyltransferase like)
- NOTCH1 (notch receptor 1)
- IQSEC3 (IQ motif and Sec7 domain ArfGEF 3)
- MTMR7 (myotubularin related protein 7)
- LGR4 (leucine rich repeat containing G protein-coupled receptor 4)
- VAPB (VAMP associated protein B and C)
- ADCY2 (adenylate cyclase 2)
- ARID4B (AT-rich interaction domain 4B)
- FBXL12 (F-box and leucine rich repeat protein 12)
- NPHP4 (nephrocystin 4)
- CEP76 (centrosomal protein 76)
- AR (androgen receptor)
- GREM2 (gremlin 2, DAN family BMP antagonist)
- AMDHD2 (amidohydrolase domain containing 2)
- SMNDC1 (survival motor neuron domain containing 1)
- ERG28 (ergosterol biosynthesis 28 homolog)
- HSD17B11 (hydroxysteroid 17-beta dehydrogenase 11)
- TRIM13 (tripartite motif containing 13)
- EI24 (EI24 autophagy associated transmembrane protein)
- CCND2 (cyclin D2)
- CPD (carboxypeptidase D)
- ARHGEF3 (Rho guanine nucleotide exchange factor 3)
- FAM149B1 (family with sequence similarity 149 member B1)
- CEBPZ (CCAAT enhancer binding protein zeta)
- CD209 (CD209 molecule)
- NCR3 (natural cytotoxicity triggering receptor 3)
- MT1G (metallothionein 1G)

Down-regulated or lower (65):
AFF1 ALDH1A1 ALDOA ARHGAP25 ASGR1 BDH2 CADM4 CASP1 CCDC33 CCDC40 CD164 CD2BP2 CIB2 CLEC1B CMA1 CNIH1 COL18A1 COL8A1 CREBL2 CYB561D2 CYLD DCP1A DCPS DCTN6 DHRS2
DNAJC1 DNAJC4 DPYD DRAM1 DSCR4 DUSP3 DVL3 DYNLL1 EED EGFL6 EGFR EML3 F8 FAM163A HFE HHEX HLF HLTF HROB HSPH1 IGL JMJD6 KLHL21 MELK NALF2
NOP14-AS1 NOSIP NTRK2 PLEKHH3 PPP1R12B PRB1 PSMC6 PTGS1 PTK2B PVRIG RPN1 SGCB SIRT5 TIMM17B TUBB6
